Gene set: LJP008 HEPG2 24H-CGP-60474-1.11
Species: Homo sapiens
Database: Enrichr library LINCS L1000 Chem Pert
Set type: genes differentially expressed after treatment with a drug or compound
Resource: https://clue.io/

Up-regulated or higher (131):
ADAMDEC1, ADD3, ADGRF5, ADGRL1, ALDH1A2, AMFR, ANPEP, ANXA1, ASAP2, BANK1, BCL2, C1orf56, CCL19, CCN1, CCN2, CD48, CD52, CDC42, CDKN1C, CHI3L1, CHODL, COL3A1, COL6A3, CPM, CPVL,
CREG1, CXCL10, CXCL11, CXCL13, CXCL9, CYFIP2, CYP1B1, CYP4B1, DMD, EFS, EGFL6, EGR1, EGR2, ELF3, EMP1, ENPEP, EPB41L3, EPCAM, FMO2, FOLR1, GALC, GALNT12, GBP1, GHR, GPNMB,
GSTP1, HLA-DOB, HLA-DQA1, HLA-DQB1, HSPB8, ID4, IFITM1, IFT57, IGFBP2, IL27RA, IL2RG, IL6ST, ISYNA1, ITGB7, ITK, ITPR1, KCNJ2, LAMP3, LDHB, LDOC1, LGALS2, LTBP1, MDFIC, MME, MMP9,
MSN, MX1, MXI1, NEBL, NELL2, NIBAN1, NR1D2, NR4A2, NTS, OAT, OLFM4, P4HTM, PCP4, PEG3, PHKA1, POSTN, PRAME, PRKAR2B, PTGS1, PTN, PTPRC, RARRES1, RASGRP1, RGS4, RGS5,
RSAD2, RTN1, RUBCNL, S100A4, SCARB2, SCD5, SEL1L3, SERPINB9, SERPING1, SHC1, SRPRA, ST6GALNAC5, STC1, SULF1, SVIL, TCTN1, TMEM158, TMT1A, TPP1, TRBC1, TRIB2, TRIL, TUSC3, TWF1, UCHL1,
WARS1, WFDC2, ZBTB35, ZNF264, ZNF318, ZSCAN18

Down-regulated or lower (85):
- NFKBIA (NFKB inhibitor alpha)
- KRT10 (keratin 10)
- CDC20 (cell division cycle 20)
- MAP4K4 (mitogen-activated protein kinase kinase kinase kinase 4)
- PLK1 (polo like kinase 1)
- ZMYM2 (zinc finger MYM-type containing 2)
- AKR1B10 (aldo-keto reductase family 1 member B10)
- KDM5D (lysine demethylase 5D)
- S100A7 (S100 calcium binding protein A7)
- FASTKD5 (FASTK mitochondrial RNA regulator 5)
- TIMM9 (translocase of inner mitochondrial membrane 9)
- HPGD (15-hydroxyprostaglandin dehydrogenase)
- CD44 (CD44 molecule (IN blood group))
- CASP7 (caspase 7)
- ARPP19 (cAMP regulated phosphoprotein 19)
- ERBB2 (erb-b2 receptor tyrosine kinase 2)
- TOB1 (transducer of ERBB2, 1)
- CHORDC1 (cysteine and histidine rich domain containing 1)
- TFB2M (transcription factor B2, mitochondrial)
- TM4SF1 (transmembrane 4 L six family member 1)
- LDLR (low density lipoprotein receptor)
- HSD17B2 (hydroxysteroid 17-beta dehydrogenase 2)
- HMGCS1 (3-hydroxy-3-methylglutaryl-CoA synthase 1)
- TGFBR2 (transforming growth factor beta receptor 2)
- KRT23 (keratin 23)
- HSPH1 (heat shock protein family H (Hsp110) member 1)
- CPA3 (carboxypeptidase A3)
- CALML3 (calmodulin like 3)
- SCGB2A2 (secretoglobin family 2A member 2)
- HEATR1 (HEAT repeat containing 1)
- XBP1 (X-box binding protein 1)
- S100P (S100 calcium binding protein P)
- GLRX (glutaredoxin)
- ATP1B1 (ATPase Na+/K+ transporting subunit beta 1)
- CLTC (clathrin heavy chain)
- LY6D (lymphocyte antigen 6 family member D)
- CEBPA (CCAAT enhancer binding protein alpha)
- FERMT1 (FERM domain containing kindlin 1)
- ARG1 (arginase 1)
- TXLNA (taxilin alpha)
- KLK5 (kallikrein related peptidase 5)
- SOX4 (SRY-box transcription factor 4)
- NOP56 (NOP56 ribonucleoprotein)
- DSTN (destrin, actin depolymerizing factor)
- KPNA2 (karyopherin subunit alpha 2)
- CCNA2 (cyclin A2)
- PSMG1 (proteasome assembly chaperone 1)
- PRDX2 (peroxiredoxin 2)
- STAB1 (stabilin 1)
- TUBB3 (tubulin beta 3 class III)
- TOP2A (DNA topoisomerase II alpha)
- RAE1 (ribonucleic acid export 1)
- KLK11 (kallikrein related peptidase 11)
- DHRS2 (dehydrogenase/reductase 2)
- PANK2 (pantothenate kinase 2)
- DDX3Y (DEAD-box helicase 3 Y-linked)
- EIF1AY (eukaryotic translation initiation factor 1A Y-linked)
- CCNB2 (cyclin B2)
- MRPS12 (mitochondrial ribosomal protein S12)
- TF (transferrin)
- SPINK1 (serine peptidase inhibitor Kazal type 1)
- GLDC (glycine decarboxylase)
- JMJD6 (jumonji domain containing 6, arginine demethylase and lysine hydroxylase)
- PCNA (proliferating cell nuclear antigen)
- IGFBP4 (insulin like growth factor binding protein 4)
- GNG11 (G protein subunit gamma 11)
- HSPA8 (heat shock protein family A (Hsp70) member 8)
- SNX7 (sorting nexin 7)
- DNAJB1 (DnaJ heat shock protein family (Hsp40) member B1)
- SNX5 (sorting nexin 5)
- SNRPB2 (small nuclear ribonucleoprotein polypeptide B2)
- CDKN1B (cyclin dependent kinase inhibitor 1B)
- CRLF1 (cytokine receptor like factor 1)
- PNP (purine nucleoside phosphorylase)
- SH3TC1 (SH3 domain and tetratricopeptide repeats 1)
- YBX3 (Y-box binding protein 3)
- MMD (monocyte to macrophage differentiation associated)
- VCAN (versican)
- TLE1 (TLE family member 1, transcriptional corepressor)
- CRK (CRK proto-oncogene, adaptor protein)
- LOC100505650
- SNRPB (small nuclear ribonucleoprotein polypeptides B and B1)
- PTP4A1 (protein tyrosine phosphatase 4A1)
- IDH3B (isocitrate dehydrogenase (NAD(+)) 3 non-catalytic subunit beta)
- UBE2C (ubiquitin conjugating enzyme E2 C)
